Organism: Homo sapiens
Source: Harmonizome dataset NIBR DRUG-seq U2OS MoA Box Gene Expression Profiles
Set type: drug perturbation
Association: gene-drug perturbation associations by differential expression of gene following drug perturbation
Measurement: gene expression by RNA-seq

Increased expression (16):
MYL2 GSTP1 RPLP2 RPS14 RPS15 MLF2 SELENOW LGR5 NDUFA3 NDUFB10 OLFML3 RPL37A RPL18 TMEM109 CCNB1 PSMB6

Decreased expression (3):
ZNF740 RPL11 NFKBIA

Gene set: BC-19-GQ25_0.1uM
Dose=0.1uM, Aripiprazole, Dopamine D2 Receptor Partial Agonists;ADRA1B gene inhibitor;HTR2A gene inhibitor;5-HT1A Receptor Partial Agonists targeting ADRA1B, DRD2, HTR1A, HTR2A, SRC (Novartis, 60795)
Link: https://pubchem.ncbi.nlm.nih.gov/compound/60795
